# FKRP

Organism: Homo sapiens
Source: CM4AI KOLF21J CRISPRi Gene Perturbation Atlas, Harmonizome

Up-regulated genes (225):
ABCA10, ABHD17C, ABHD4, ACOT9, AIPL1, AKIP1, AMDHD1, AMPD1, ANXA2R, AP1S2, APEX1, APOH, ARHGEF10, ARL8A, ARSJ, AZIN2, B3GNT3, B4GALT5, BCAT1, BHMT, BMI1, BMPER, BSX, BTBD19, C10orf67,
C19orf84, C1orf232, C3orf22, C5orf52, CALHM4, CAMK2A, CATSPERH, CBFA2T3, CCDC122, CCL25, CCL27, CCL5, CCSAP, CD22, CDKN1A, CELA3B, CFAP99, CLCA4, CLEC19A, CLEC2L, CLEC5A, CNRIP1, CREB3L3, CSF1R, CSNK1G1,
CST4, DEFB109B, DENND2D, DEPP1, DHRS9, DLL4, DLX2, DMP1, DMRT3, DNAAF6, DNASE1L2, DRICH1, ERMN, ERVV-1, FATE1, FBN2, FBXL8, FCGR1A, FCGR3A, FGF18, FOSB, FTO, FYB1, GABRA6, GALP,
GARIN4, GAS2L2, GBP4, GCOM1, GLOD5, GLT6D1, GPR176, GPR37L1, HIC2, HLF, HMOX1, HRCT1, HTD2, IL25, IL5, ITGAD, KBTBD3, KCNMB1, KIAA0040, KRT15, KRT83, LCT, LGR5, LIN9, LMOD2,
LMOD3, LORICRIN, LRCH3, LSM1, LY6G6C, LY6H, LYSMD1, MED10, MFSD11, MICAL2, MOS, MRC1, MRPS34, MS4A7, MTMR11, MUC5B, MYH13, MYO10, MYO16, NAA20, NAPSA, NCBP2L, NDUFAF2, NLRP10, NMUR2,
NOX1, NPIPA8, NPR3, NQO1, NR4A1, NUP43, NUTM2B, OAZ3, ONECUT3, OR10A2, OR13A1, OR51B2, OR51I2, OR52E4, OSBPL1A, OVOL3, OXGR1, P2RY11, P2RY8, PABPC1L2B, PAGE2B, PAX3, PCDHA12, PCDHA7, PDIA2,
PIK3R6, PKD1, PLCXD3, PLGLB2, PLIN1, PPIF, PRELP, PRODH2, PRSS37, RAB3GAP2, RAP1GAP, RASA4, RASSF10, RBM22, RGL1, RLN1, RXFP2, SALL1, SBF1, SBF2, SCAPER, SCNN1B, SERPINB7, SET, SFXN2,
SFXN3, SGCA, SHOX2, SIGLEC15, SLC26A4, SLC32A1, SLC38A11, SLC45A2, SLC6A13, SPATA24, SPATS1, SPMIP3, SQOR, SSTR3, ST14, TBATA, TBC1D1, TBC1D21, TBC1D28, TCP11, TDRD10, TERB2, TFEC, TGM5, TLR1,
TLR7, TLR9, TMEM100, TMOD4, TRIM42, TRIM55, TRIM74, TSC22D4, TSPAN2, TTLL4, TUBAL3, TXLNB, TYR, UBA52, UBTD1, UNC45B, USH1G, WDFY2, WEE1, ZDHHC20, ZNF134, ZNF277, ZNF90, ZP2, ZSCAN25
